# Cell-essential genes in U-343MGa

Organism: Homo sapiens
Source: BioGRID ORCS
Library: Avana (CRISPRn, knockout, Cas9)
Format: Pool, negative selection
Genes scored: 17670
Analysis: CERES
Hit criterion: Score.2 (FDR) < 0.05
Study: Meyers RM (2017), PMID 29083409

To identify gene hits at an FDR < 0.05, ORCS estimated FDRs for the CERES Avana dataset using customized gold-standard positive and negative sets of genes. The custom positive set included genes essential in at least 90% of cell lines in both the CERES Avana dataset (PMID:29083409) and the 10 lines included in Bertomeu et al. (PMID:29038160). The custom negative set included genes essential in zero cell lines from one of the two datasets and in <=10% of the other dataset.

Hits (1948):
SS18L2, VCP, PSMA6, SNRPD1, EEF2, POLR2L, PSMA3, RAN, NIP7, EIF2S1, PHF5A, RPL23, PRPF19, RPL12, TBC1D3C, DTYMK, POLR3H, POLR1C, SARS1, PSMA1, VPS25, MYC, RPS29, WEE1, PSMB3,
RPS20, SNRPF, ANKLE2, PPWD1, LRR1, DDX49, CDC123, CCT3, CDK1, FARSB, KPNB1, TIMM10, PAFAH1B1, XPO1, TCP1, PSMD7, RACK1, XAB2, XRCC6, PSMB5, POLE2, RPS11, YRDC, DYNLRB1, DONSON,
MASTL, MED11, RPL10A, NUP43, SNRNP200, CDC45, DPAGT1, RRM2, RFC3, RPP21, PSMD14, SPC24, WDR43, ATP6V1B2, CDC16, KIF11, TRIAP1, SOD1, PSMB6, UTP15, SNAPC1, TARS1, NELFB, POLR2I, LUC7L3,
LTO1, TRMT112, DHX37, INTS11, TUBB, GINS2, POLR2B, SF1, DBR1, UTP4, NCBP2, DNAJC17, ATP6V1F, AARS1, SF3B3, SMU1, CDK7, ALG2, RABGGTB, YARS1, POLR3A, ATP6V1A, POP5, RNGTT, SF3A1,
RPL24, KIF18A, TOP2A, COPA, COPB1, SF3B5, NOC3L, ZPR1, HNRNPK, TBC1D3H, CDC23, CPSF1, NARS1, MAK16, MCM5, LSM2, NUDT21, ESPL1, POLR2E, CCT4, RCC1, THAP1, NOL10, SNW1, TUBGCP2,
RSL24D1, RPS6, ETF1, PELP1, RNPC3, ATP6V0C, INTS9, CHAF1B, RPS9, RBM22, RPL5, RPL9, TOMM22, POLR3B, MMS22L, RPL8, PSMB4, DCLRE1B, RUVBL1, PRELID1, PRPF8, DDB1, COPB2, NACA, HAUS1,
ISCU, POLR2A, DHDDS, PSMA5, SPOUT1, NUP93, ALDOA, OSGEP, DDX56, INTS3, PCNA, DTL, BUB3, CCT2, ANAPC11, NEDD1, AIRIM, SRSF2, RPL11, RPL18, LONP1, RPL37, UBTF, RPL4, FAU,
WDR18, NOP2, DYNC1H1, WDR7, GTPBP4, CARS1, EIF3A, PPP2R1A, CDC27, ACTL6A, MTOR, RFC2, PSMA2, SSRP1, NEDD8, NCAPG, HARS1, TXNL4A, FCF1, POLE, POLR2J, ATP2A2, DDX10, HEATR1, RPS16,
WDR82, RPL3, CCNA2, LYRM4, UTP20, ATP6V0B, EIF3CL, CHMP6, GUK1, CHD4, TIMELESS, RBM25, RAD21, MTBP, CAPZB, RPS3, PSMA7, PUF60, CLNS1A, DHX8, RPL14, BUB1B, PRPF31, HAUS5, RPL7,
WDR12, TRAPPC4, COPG1, WDR74, MNAT1, CIAO1, EIF2B2, SRBD1, EIF1AD, CTCF, COPS5, CHMP2A, ARL2, SNRPD2, RPS13, RPA1, RPL27, DDX54, EIF5, RPL36, MIS18A, SCFD1, SSU72, GEMIN5, ZMAT2,
SNRNP25, CENPW, CTDP1, NAA15, PFDN2, NUP133, DDX55, PSMG4, ECT2, MTREX, PDCD2, RPL32, AURKB, GPN1, SAE1, GTF2B, PRMT1, EIF2B3, NUF2, RPL19, RPL35, SNRPA1, WBP11, NUP85, RPP40,
SCAP, SRSF7, GPN2, PWP2, RRM1, TSR1, HDAC3, URB1, ZMAT5, EXOSC2, HSPA9, ZNHIT2, PRC1, TINF2, POLR2G, SBDS, TRNT1, BUD31, SNAPC5, SBNO1, POLR3K, CDC5L, BIRC5, KARS1, PLK1,
SNRPB, RPLP2, SEC13, TBCB, SF3A2, TARDBP, EIF3G, COPS6, CIAO3, RPL27A, MED8, WDR75, PCBP1, NOP58, POLR1A, FBL, SEC61A1, RPL18A, CLP1, MED17, PSMA4, CDT1, SNU13, WARS1, SYS1,
RAE1, NAA50, TRRAP, WDHD1, ORC6, WDR5, EIF4A1, MRTO4, UBL5, SDE2, AFG2B, PMPCA, CDC7, SUPT6H, U2AF1, TAF1C, METTL1, FNTB, DPH3, METTL16, POLR2D, PGD, PFDN6, RABGGTA, PDRG1,
CWC22, PRMT5, CHMP5, RPAP1, ZNF830, ELOB, YJU2, CDC20, RPL37A, NRDE2, NCBP1, NIFK, ANAPC2, SRP14, RUVBL2, ELP1, NSF, CSNK2B, GEMIN6, TANGO6, GINS1, PSMD3, DHPS, RPS27A, ERH,
CHERP, KTI12, NOP56, SF3B4, DCTN5, ACTR6, ACTR2, NDC80, VARS1, EIF3E, ARMC7, RPL7A, PTK2, RRP12, RPF2, TRAIP, PRPF6, SNAPC2, RACGAP1, TTC27, EP400, PDCD11, NOL9, NOP10, PPP4C,
PRIM1, NOC4L, SRSF3, MED30, RBM8A, SMC2, UFD1, RSL1D1, RPL38, MARS1, DHX33, ZBTB11, ALG11, HNRNPH1, GSPT1, RPS19, SLC39A7, EXOSC6, MDN1, NVL, BOP1, CHEK1, RBM14, CPSF4, RFC5,
EIF3I, SF3B1, PSMC3, USP36, PAXBP1, BRF2, DAD1, SNRPE, IARS1, POLR3F, SAP18, BRF1, EXOSC8, SNAPC3, GTF2A2, PKMYT1, ELP6, COPS3, CLTC, SRP54, RPS15A, THOC7, SNRPG, PPIL4, GPN3,
GRB2, SENP6, VHL, TRAPPC1, FOXD4, CTU2, INCENP, BUD23, CRCP, DYNC1I2, PPA1, EXOSC10, PSMC5, SRSF10, RPAIN, RPS12, CDAN1, PABPN1, PAK1IP1, TXN, RPL31, HSPA5, COPZ1, RPS25, RMP64,
POLD3, SFPQ, PSMD4, NOP16, MCM4, MCM2, CENPK, TBCA, ELP5, NMD3, CDK9, UBA2, SMARCB1, EIF2B1, MVK, PSMD6, GAPDH, USP5, GTF2H4, SMC4, PRPF38A, SNRNP27, EIF3B, SNRNP35, FEN1,
METTL3, PCBP2, UBR4, YKT6, U2AF2, RPS17, DUT, GNB1L, TPI1, RPS8, GGPS1, PCF11, SART3, IMP4, ISY1, TRAPPC3, NOP9, POLR1E, CIAPIN1, MED6, PTPN23, LSM7, PMF1, TOP3A, RPS28,
RRS1, NUS1, CFAP298, RPLP0, DDX42, VPS13D, NAPG, DNM2, PYROXD1, CPSF2, FBXO5, SNRNP40, NFS1, ZW10, ATL2, WDR3, ALG14, NOL6, URM1, PSMD13, CDCA8, TMA16, HNRNPU, DDX23, FMC1-LUC7L2,
DHX15, IPO9, PPP1R12A, RBBP5, ELP3, TONSL, HINFP, WDR77, VPS41, KIN, SRSF11, NOL12, DDOST, MFN2, RTCB, RPL17, SMC3, SAP30BP, RPA2, EXOSC4, SRSF1, NAPA, NCAPD3, OIP5, IFITM3,
ENO1, TMED7, TBL3, DDX51, XPO5, TAMM41, EIF3M, GINS4, DMAP1, CDIPT, PRPF4, RBM19, COPE, POLR2K, METTL14, EIF3D, RPS23, IMP3, CDC42, PSMB2, MAD2L1, RPE, RPS14, CSE1L, CIAO2B,
SUPT5H, SUPT16H, MIS18BP1, UPF1, VMA22, TERF2, RPL26, HSCB, DDX41, PWP1, BYSL, HYOU1, MMS19, SEH1L, ATF4, PLRG1, ILF2, RPP30, ARIH1, LSM6, NCAPD2, POLR2C, RBM39, CMTR1, DCTN6,
GTF2E1, PFDN1, RPP14, DNAAF10, NOB1, RAD51D, NXF1, SLU7, MAD2L2, GPS1, PMPCB, URI1, RPL15, NHLRC2, PPP1R2, PPP2CA, UPF2, EIF5A, VPS33A, HYPK, H3C15, POLR1B, CENPN, ITGAV, KRR1,
MED4, KIF23, EIF3H, BMS1, CHAF1A, EBNA1BP2, NR2C2AP, PPAN, SASS6, ILF3, H2BC11, NDOR1, PRPF38B, EFTUD2, FDXR, SLC7A6OS, RNMT, PHB2, MOCS3, TOMM40, UTP3, PAM16, NOP14, NPLOC4, ALG1,
PSMC6, RPN1, SF3A3, TTI1, SRP72, USPL1, TSEN54, HNRNPC, PSMG2, DDX5, PLK4, COPS4, NCAPH2, CKAP5, WDR55, EWSR1, DNAJC9, LSM3, CINP, VRK1, CPSF3, YARS2, NHP2, ZNF236, RPA3,
GINS3, ROMO1, TBCC, ARCN1, SYF2, TRAPPC11, SMG5, MAGOH, SNRPD3, VPS18, MED26, PSMC1, PTPMT1, C3orf38, RPS24, TRAPPC8, CRNKL1, ACTR10, NUP88, ANAPC4, CUL2, GTF3A, TPX2, SNF8, TOMM20,
RBBP8, SDAD1, MRGBP, RPS15, TUBA1C, BRIX1, TKT, GRWD1, DDX24, SMG6, AURKA, IPO7, TICRR, SEC63, EMC7, ATP6V1G1, PSMD11, LARS1, BUD13, RTRAF, MCM3AP, RPL13, UBIAD1, INTS5, XRCC3,
ZNF492, POLD1, SRRM1, INTS1, PI4KA, THOC1, EIF2B4, GTF3C6, CDC40, UBE2N, CCT8, NAE1, EMC1, LETM1, RFT1, NBAS, ATP6V1E1, NKAPD1, POLA2, GTF2A1, AFG2A, RPP25L, CDC6, CCNK, EPRS1,
MAT2A, WDR1, UBE2D3, PKM, MPHOSPH10, TBCD, ACTR8, KRI1, VPS28, NUP205, ELL, GMPPB, TNPO3, NDC1, UFM1, RAD9A, VMA12, RPTOR, NLE1, QARS1, EEF1G, BCLAF1, RAB18, CNOT1, POLR1H,
SMN2, LTV1, TEX10, WNK1, TTI2, STRAP, MCM6, ACIN1, RMI1, AK6, AQR, UTP18, UBA3, SMG1, PSMB7, CHMP3, SF3B6, TP53RK, PABPC1, EIF4A3, COG3, IPO13, YEATS4, CEBPZ, POLR1F,
EXOSC5, DDX47, XRN2, AP2M1, ATP6V1C1, ABCE1, CHMP4B, HSPE1, VPS51, PRPF40A, PPP1R10, EEF1A1, CNIH4, CCT5, SFSWAP, POLR3C, RPS18, RBM17, RPS21, MDM2, UQCRH, TFIP11, MVD, RANGAP1, PPIL2,
TTC4, PPP6C, EMC3, HNRNPM, MED22, ATR, TFAP4, PSMD2, WDR89, ORC3, NUP107, HAUS6, CWF19L2, ECD, XRCC5, NUP54, PGS1, PHB1, ZNHIT3, SNUPN, MFAP1, USP8, RTTN, MSTO1, PTPA,
UBA5, SPC25, ESS2, MYH9, WDR4, SEPSECS, GARS1, PPP1R11, LSM8, CCNH, ZBTB35, RIOK1, RBBP6, DNAJC11, CACTIN, CDC37, ZNF574, PES1, NAT10, CHORDC1, PFN1, TUBGCP5, TRAPPC5, RPL23A, AAMP,
SLC2A1, CHMP1A, GRPEL1, ZBTB17, DCTN2, INTS7, RBBP4, UBC, NELFA, ELP2, MCM7, TICAM2, IFITM2, CPSF6, PHF12, TAF6, TMEM258, ELAC2, FOSL1, IPO11, CDK6, THOC3, DOHH, BANF1, CCND1,
CENPA, RBM48, RPLP1, TTK, VMP1, CENATAC, POLR2F, PSMB1, KAT8, NAA20, YPEL5, POLR3E, STX18, EIF4E, DARS1, CCDC59, PRELID3B, EXOSC7, BORA, LSM4, IARS2, HNRNPL, SF3B2, CHTF8, RIOK2,
SRFBP1, GPI, ABCF1, EIF6, ZNF559, GCN1, CDK11A, ICE2, SACM1L, KRTAP5-7, OSTC, SUMO2, CHMP7, CDC73, INTS8, WDR24, MLST8, KDSR, TSLIG3B, POP1, ATP6V1D, NSMCE3, DICER1, PPIE, USP7,
AASDHPPT, UBE2L3, RPAP3, SNRPC, PSMD12, GATAD2A, C19orf53, JUN, SMNDC1, TNNT2, PLA2G10, EIF4B, RPS2, RPL28, TLN1, HAPSTR1, SYMPK, DDX6, NUP155, CTNNBL1, ST20-MTHFS, CHCHD4, SNRNP70, RPL34, DDX18,
CEP43, LSG1, RUMY2, UTP23, ANKRD49, SHQ1, PSMG1, ANKRD20A2P, TUBGCP4, ANAPC5, DSN1, NFRKB, PFDN5, IK, TEDC1, YY1, PRKRA, PSMC2, CSTF3, COPS8, NUTF2, INTS14, RAC1, HLA-C, BDP1,
PNKP, SON, AP2S1, CCDC86, TAF1B, RPAP2, SETD1A, EXOSC3, BANP, AHCY, ANAPC1, TAF2, DENR, POP7, TIMM13, RPS19BP1, DHX16, SURF4, NUBP2, RIC1, H2BC13, TOE1, PRPF3, PPP1R15B, FTSJ3,
U2SURP, GET1, MED7, FNTA, PCID2, NOL11, C19orf25, PDCD5, NRBP1, NOTCH2NLA, METAP2, ADAT2, SPCS3, FAM32A, SEM1, KRABD5, KRTAP4-2, INTS4, TPR, MIS12, JAZF1, GNL2, BUB1, NUP62, FARSA,
NSMCE1, EIF4G1, NRF1, KANSL3, MRPL27, AKIRIN2, MED18, TSPYL5, ARGLU1, PTPN11, CTR9, TUBGCP6, ERCC2, VIRMA, BRAT1, DNTTIP2, TTF2, KIF18B, TPT1, SUGP1, SMC6, GOSR2, LSM12, AHCTF1, SPRTN,
TIMM44, FAM86B1, PAF1, RPSA, SARNP, DNAJA3, ESF1, SRP19, POLR2H, RPL6, AGAP6, YBX1, GNL3, RRP1, GJA3, DPM2, PGAM1, TUBG1, HSPD1, MCMBP, SURF6, SRF, INS, NSA2, GTF2E2,
PPRC1, WDR25, YEATS2, DOLK, ZNF407, C1D, GTF2H1, NCKAP1, OR4F4, TOPBP1, EXOSC1, GTF2H3, BAP1, NUP160, RPF1, RBM28, NUP98, POTEG, KAT5, UBALD1, ALG8, GPHRA, EEF1B2, KCTD10, HAUS8,
PSTK, MBTPS1, NOL7, MRE11, VPS45, KATNB1, ZNG1E, GMPS, ATRIP, UBE2C, PPP1R8, DCTN3, TIMM9, HJURP, TUT1, ARPC3, SUGT1, SETDB1, SGO1, HGS, UCHL5, WDR46, WDR70, PIK3C3, RNPS1,
SART1, ACTR1A, RBMXL1, KDM8, PPP4R2, PDAP1, INPP5K, NUCLEOLIN, HSD17B12, PDGFRA, AFG3L2, CENPP, NOL8, OR1E2, SRCAP, GFER, TRMT5, RINT1, H2BC4, MEPCE, SKA3, NAA25, CMPK1, TAF7, DSCC1,
DPY19L2, HEATR3, TIMM22, PELO, LAMTOR3, TEPSIN, NCAPG2, VPS29, ARPC4, NPAT, PSME1, DNAJC8, CSTF1, MRPS21, DIS3, STX5, RPS5, CHCHD1, LCE1C, MCRS1, MED21, HMGN2, PDE4DIP, BNIP1, GPX4,
HMGCS1, ALYREF, ANAPC13, DOLPP1, SEC61G, NUBP1, CCDC174, ATP1A1, POC1A, DDX27, WDR73, SMARCE1, POLR3D, RTF2, FERMT2, NOLC1, PPP1R7, PMVK, CEP131, TYMS, ATXN7L3, TUBB8, RPN2, MED9, SKP1,
SCD, HCFC1R1, H2AX, SPDYE2, CDCA5, ZNF207, RRN3, ATP5F1D, OTOP1, TELO2, SEPHS1, TAF1D, PNO1, TUBGCP3, PREB, TERF1, THOC6, ZFP69B, SLC25A10, SNRPB2, ZNG1B, ZBTB7A, ARF4, RPS3A, METAP1,
UBE2I, EIF2B5, ACTR3, WASHC5, SLC35B1, DDX11, TSEN34, CCT6A, TUBD1, UFL1, VPS54, SNIP1, SRP68, CNOT3, PDCD6, CYCS, TNFRSF12A, SPDYE1, OR5K2, RPL30, TFDP1, CD2BP2, NSL1, AQP7, FURIN,
GEMIN7, GTF3C5, EEF2KMT, RARS1, GET3, WASHC4, PTTG1, DR1, KCMF1, CRKL, SPCS2, CPD, POLD2, PPARGC1B, NOPCHAP1, TGS1, URB2, NUDC, TUBE1, TIPRL, FIP1L1, HAUS4, MRPL21, CRIPTO, RBAK-RBAKDN,
MRPL12, GTF2H2C, MDM4, DDX1, GOLGA6L1, ZNF317, PTMA, RAD51, AGAP5, GTF3C1, SOS1, ZNF253, ISG20L2, WASHC3, NUP214, DERL2, PNN, HSF1, DDX59, ACTR5, ZNF816-ZNF321P, TOP1, MARS2, AATF, TXNL4B,
LSM5, THOC5, SOX9, SPDL1, LENG8, BTBD9, ZCRB1, CADM4, ZNRD2, ZNF511, CPNE7, PAQR4, FAM25G, RSRC2, RRP7A, DHFR, TPRKB, UTP25, RPS7, NFKBIE, CNOT9, ZC3H8, PTBP1, SUPV3L1, MAU2,
RGPD6, NAF1, KLC2, PSMC4, ARMC5, EIF3L, GBF1, USP39, RNF8, CRK, QRICH1, LARP1, CENPH, RSAD1, TEDC2, USP17L5, SKP2, VPS4A, ALG9, OR7A17, RAD17, PPP1CB, EEFSEC, ACTB, TTC1,
LINC03124, FXN, ILK, DHX9, SIN3A, POLE3, EIF3F, NPIPA1, RNF14, TSEN2, STUB1, AAAS, ANKRD11, SOX10, CRIPT, EPN3, DHX36, DCTN4, PSMG3, GEMIN4, HAUS3, NELFCD, RFC4, RRAGA, CTDNEP1,
BARD1, NUP35, THG1L, RNF4, RPS27, SGF29, PDPK1, UBAP1, LIN52, KANSL2, DDX21, CUL1, ZNF692, FDPS, SLC9B1, RHOQ, RNASEH2A, CCND3, GOLGA8N, ALG12, TXNRD1, RCL1, GABPB1, LAMTOR4, CSNK1A1,
NUCB1, COASY, MAX, PPP2R3C, RAB6A, MED20, SDC1, POLQ, TSG101, XRN1, SDHAF2, HEMK2, ORC1, RNF40, POP4, PIK3R4, BICDL2, EAF1, NUP153, RPIA, SEC61B, CENPT, CCDC9, H2BC14, PAGR1,
SERBP1, CRAMP1, PRKRIP1, HSPA14, UBA52, EXOC3, EXOC5, TAF5, TIMM29, ADAT3, ING3, EPC2, WBP1, LSM11, HMGCR, AGO1, SAMD4B, 729574, PTCD3, UTP11, SRPRB, EFL1, HAMP, COX7C, RAB7A,
GTF3C2, TBL1XR1, WDR26, MEN1, USP10, TARS2, ASNS, TFRC, COG4, COG8, ADSL, GAR1, SRSF6, ZNHIT6, CCDC106, MSL1, CCDC137, NOM1, SPATA31A6, MRPS34, DDX20, RPL17-C18orf32, MRPL33, BRK1, STAT5A,
NSMCE2, SLC25A25, RAD51C, VEZT, CYFIP1, E4F1, H2AC12, PNPT1, ZNF676, CAMLG, PFDN4, HOXD13, DDX46, AARS2, PGPEP1, PPIL1, COPS9, INTS13, H3C13, KIF14, SNAPC4, GOLGA8K, ORC4, CRLS1, INO80B,
CDK2, MSRB1, TUBB3, OST4, CCT7, GABPA, CHGA, GAK, SREK1, ACHE, TBP, LOC7795, CEP192, ODR4, KNTC1, GTF3C4, ABHD11, CACNB3, SOD2, ERCC4, ADAR, THAP12, PAXIP1, REV3L, DPM3,
C1QTNF4, SKIC8, ATP5MF, PSMD1, H2BC6, RPL41, CNN2, GTF2F2, TIMCC, RPL36AL, MON2, DPH6, SCAF1, EGLN1, MYCBP, RGP1, CNOT11, WWTR1, ZDHHC7, AMD1, MRPL38, WTAP, EIPR1, BRCA1, TAF8,
CENPC, GOLGA6A, FNBP4, SEC16A, GAB1, MRPL10, RRP15, SREBF1, GTF2F1, SNRNP48, LMNA, LAMTOR2, TEN1, GGTLC2, TMCO6, TADA3, CCDC144A, ARFRP1, ZWINT, FAAP20, ATP5F1E, NOC2L, ZNF622, CTU1, C9orf78,
GALP, NPEPPS, ZCCHC9, OR8A1, ZMYND8, STIL, GSDMA, SEC62, GET4, PDCD6IP, CFDP1, INTS6, LTBP3, MYO1H, H2AC4, NSUN5, MCM3, TNPO1, TMED2, MED28, MYBBP1A, SRPRA, CNIH1, PSAT1, FAM133B,
SUDS3, KIF20A, ZNF284, RPL7L1, STIMATE-MUSTN1, OR1J1, NUP50, MRPL28, SHOC2, DIMT1, ZNF468, ZNG1C, BRD4, VPS72, RTEL1, TBC1D20, H3-3A, HSD11B1L, SSBP3, EPOP, POGZ, TRMT61A, COG2, KLHL11, DIDO1,
CCP110, FRG2, HRAS, HSPE1-MOB4, RPP38, RNF123, H2AC20, ORC5, EXT1, NPB, ANAPC15, SYT15, ELMO2, SPG21, SSB, UPF3A, MRPL39, UBE2G2, ARMC6, RPRD1B, CHCHD2, ZNF335, NFYC, PYM1, B4GALT3,
CTPS1, COG1, SET, NUDT4, RTF1, LAMTOR1, PDCD7, EMC4, BAZ1B, CUL3, TSFM, SRP9, EAPP, MET, COP1, EXT2, XRCC2, SAMM50, KMT2A, MZF1, WDR86, NUDCD3, NOP53, EDAR, ARID3A,
HIRA, CCNB1, MRPL55, WAC, ABHD17A, SUCO, NGLY1, CA5A, RBIS, OLFML3, NCAPH, PHF23, THAP11, NFYB, RAB26, DSCR4, DPF2, OGFOD1, MTRNR2L8, STN1, ZFC3H1, MORC2, TM2D2, TTC14, XYLT2,
GSTT2B, USP37, NBPF3, UNC45A, CPOX, FANCM, NGDN, MCL1, TRAPPC2L, PHAX, TRA2B, DAZAP1, FAF2, NCOA4, ELP4, LRRC37A, GPR61, ISCA2, LRRC37A3, WDR83OS, NPIPB5, PALM2AKAP2, POT1, DCPS, MRPL4,
LSP1, ZNF100, FUBP1, MRPL53, ZNF254, MCM10, ZC3H18, CTAGE9, MST1, TUSC3, FAAP100, GOLGA6L10, MRPS23, CLSPN, OR2T3, MAP2K7, SLC38A7, SMC5, CFD, H2BC3, WDR33, EARS2, H2AC13, HMGB1, GLRX5,
EXOSC9, PPIAL4D, RNASEH2C, PPHLN1, MRPL49, ATXN10, LIN54, TRIM49C, CYB5R4, NSMCE4A, PGLS, PSME3, MED29, BRCA2, TIPIN, FOXD4L6, TMEM97, INTS15, DPM1, ACTG1, GMNN, SETD2, MUS81, TADA2A, NPM3,
SLX9, PDK2, OR7D4, SEPHS2, SPTLC1, MT1G, PPY, CNEP1R1, ARL8B, CXCL14, LRRC37B, CYP2A13, NPM1, C1QBP, UFSP2, CYS1, SMG8, HAPLN2, GIGYF1, YAE1, MPDU1, USF2, SCAF4, CFAP20, DOCK7,
FNDC10, USE1, EIF2S2, KLHL7, POLR1G, TMEM127, DNLZ, GTF2H2, YJEFN3, ZNF442, TUBA1B, WDR83, CTBP2, EGLN2, COX5A, PRR5-ARHGAP8, H2BC15, ANKRD52, NUMBL, DNMT1, CHAD, ADRM1, PDCL, MRPL45, POLE4,
RANBP3, VDAC1, JAG1, RICTOR, RFFL, TVP23C, TEAD1, NDUFAF8, EXOC1, ZNHIT1, RCC1L, DHX29, NUMA1, AHCYL1, TLCD1, MRPS16, PRAMEF17, ICMT, CENPE, COPS2, BBLN, TIMM23, CENPX, TBCE, SLC35G6,
VPS35, CDK12, RARRES2, DDX19A, WBP1L, ATP2C1, OPA1, ISYNA1, PRODH2, RHPN1, FANCF, BRD8, NBEAL1, LSM10, NPIPA5, ALG6, TUBA1A, NELFE, MYADM, DBF4, CR1L, RBSN, ZSCAN20, LENG1, KRT10,
RAC3, DDX31, MZT1, NAXE, COMT, SSBP4, MRPL43, ZSCAN10, KRAS, CSF2, POU5F1B, HSPA13, ZSWIM8, DDI2, KCNC3, BCCIP, ARRB1, TMSB10, YJU2B, RSPH10B2, USP17L12, ELOC, ZNF169

Cells: U-343MGa (Glioma Cell Line)
Setup: Timecourse, 21 Days
Phenotype: cell proliferation
